RPS19BP1
Homo sapiens, CM4AI KOLF21J CRISPRi Gene Perturbation Atlas, Harmonizome

Up-regulated genes (323):
A2M AADAT ABCG4 ACOT6 ACRBP ACTG1 ACYP1 ADAM12 ADCY7 AGA AHCYL2 AMIGO1 ANGPT2 ANKRD63 AQP3 ARHGEF38 ARHGEF6 ARL14EPL ARSA ASB4 ATP2B4 ATP6V1G2 AVIL B3GALT6 B3GNT4
BCL6B BCS1L BEGAIN BEST2 BIK BMP1 BOLA1 BRF2 BRINP3 C11orf98 C19orf73 C19orf85 C2orf69 C2orf72 CACNG3 CALB2 CAMSAP3 CAPN13 CARD10 CARMIL2 CASZ1 CATSPERB CCDC181 CCDC88A CCKBR
CCNE2 CCT6B CD74 CD79B CD96 CDC42EP1 CDK16 CDKL2 CEP85L CFAP53 CFD CHPT1 CNOT11 CNTNAP3B COL25A1 COLGALT2 COPS6 CRYBA1 CSGALNACT1 CYGB CYP39A1 CYP4X1 DBR1 DCLK2 DDX25
DGKA DLG1 DNAI4 DPPA5 DPY19L2 DTNA DUSP1 DYNC2I2 DYNLT5 EFS EHMT2 ELFN1 ELOVL1 EMC7 EMILIN1 ENPEP EP300 ESS2 EVI2B EYS FAM124B FAM186A FAM209A FAM53A FBXW10
FERMT3 FGF19 FGF22 FRY FUCA1 GABBR2 GABRB1 GABRG3 GDF3 GHRH GIP GIPC2 GLIPR1L1 GNG11 GON7 GPX7 GRAMD2B GRIN3B GRIP2 GRK5 GSTT2B H2BC6 H4C16 HIP1R HNRNPC
HS3ST2 HSH2D IBA57 IDO1 IL15 INPP5J INSRR INTS1 IPO13 ITGA9 JUND KCNB1 KCNN4 KCNQ1 KISS1 KLF1 KLHL31 LAP3 LATS2 LCA5L LEAP2 LGALS14 LRP2 LRRC26 LRRC8E
LRRD1 LTB LTC4S LY6G6D MAFA MAP3K6 MAP4K1 MAP7D2 MAPK7 MARCHF11 MATN4 MCM7 MEGF6 METTL27 MGAT2 MLF2 MLXIPL MMGT1 MST1 MSTO1 MX1 MXRA8 MYCBPAP MYO16 MYO3B
NCMAP NIT2 NKD2 NPAS4 NPIPA7 NPPA NRIP2 NSUN7 NTMT2 NUP153 NUTM2A OR4D1 OSBPL7 P2RX3 P3H3 PAK2 PAM16 PCDHGA5 PCDHGA8 PDZD7 PER3 PI4K2A PICK1 PIGA PILRA
PLA2R1 PLIN1 PMP22 PNCK PNP POGLUT3 PPFIA2 PPP1R42 PPP2R5B PXMP4 RABL2A RAD21 RALGPS2 RASIP1 RASSF5 RCAN1 RCN3 REEP1 REPS2 RERG RHBDL1 RIN2 RIT2 RNF139 RNF157
RNPEPL1 RPL32 RPUSD1 RUMY1 RUSC2 RXRB S100Z SAMD12 SCAMP1 SERF1A SERTAD1 SETSIP SFTPB SGPP2 SLC10A1 SLC12A7 SLC25A34 SLC25A35 SLC34A2 SLC39A3 SLC49A3 SLC9B1 SMOX SMURF1 SOAT1
SORCS2 SPATA16 SPIB SPMIP8 SPSB1 SRC ST7L STARD6 STKLD1 STX1A SUSD4 SYCP2L TADA2B TAF3 TAF4B TAS2R13 TCF23 TCL1A TCTN3 TDRD1 TFAP4 TFPI TGFBR2 TLE6 TLK1
TMEM216 TMEM263 TMEM45B TMEM74 TMOD4 TNFRSF1B TNKS TNS1 TOLLIP TPI1 TRIL TRIM38 TSC22D3 TUBB1 TXLNB TXN2 UBAC1 UNC5A UPK3B UPK3BL2 USP25 UTF1 VAMP1 VCF1 VILL
VMP1 VSTM2A YAF2 YY1AP1 ZBED8 ZBTB34 ZBTB45 ZBTB7B ZDHHC16 ZFP1 ZFYVE27 ZHX1 ZIC3 ZNF175 ZNF181 ZNF23 ZNF469 ZNF610 ZNF623 ZNF668 ZNF774 ZNF805 ZSWIM1
